Perturb_8731_KD_HERV_SRP343980
Homo sapiens, Harmonizome dataset PerturbAtlas Signatures of Differentially Expressed Genes for Gene Perturbations

KD perturbation targeting HERV in HSF cell line were purchased from CTCC cell line (Study accession: SRP343980) (PerturbAtlas)

Set type: gene perturbation
Association: gene-gene perturbation associations by differential expression of gene A following perturbation of gene B
Measurement: gene expression by RNA-seq

Increased expression (100):
PRSS23 TPM3 UBE2Z PGAM1 TFPI2 CCL5 SCARB2 LIMA1 SERPINE1 DCBLD2 CD164 TPM4 ALCAM GANAB GRN DNAJA1 MYO10 ZFP36L1 NT5E IGFBP6 IFI6 MX2 MX1 PARP14 IFITM3
RNF213 RRBP1 TRIP12 SAMD9L LY6E CNP CXCL10 GBP1 GBP4 STAT3 STAT2 SEMA3C ADAR CXCL11 NFE2L1 LDHA OAS3 OAS2 OASL IFIT3 IFIT2 IFIT1 ISG15 CD44 STAT1
ITGA2 TMBIM1 HM13 CKAP4 ITM2B LAPTM4A CXCR4 MT2A PSMD2 CTNNA1 B2M AKR1B1 SFRP1 SAMD9 ITGA5 TAP1 MCL1 ADAM19 TIMP1 OPTN HLA-B HLA-A LGMN CTSL IGFBP3
IGFBP4 HLA-C HLA-E PLOD2 WARS1 UBR4 GPRC5A RIGI ANPEP MAP4K4 SLFN5 IFI16 TRIM22 TMSB10 TXNIP CLIC4 RSAD2 H3-3A SULF1 LGALS3BP ZNFX1 ECE1 PRNP IFIH1 HELZ2

Decreased expression (100):
BMERB1 NUDT16L1 TTLL7 GLIS3 KCNIP3 RPS6KA2 ANKRD34A CC2D2A DIRAS1 CNN1 HADHA TMEM35A CDK15 ACAT1 ADAMTS14 RHOD POLR1E PFKFB2 SLC38A4 SH3GL2 CLCN5 CHML RASSF2 BCAT2 PITPNM3
TMEM120B KCNAB2 SLC12A2 SORL1 SOCS7 PNPLA3 DPY19L3 LOC728392 TAF9B JADE1 OTUD3 HMCN1 ZSWIM7 GCAT NPM3 MAP3K7CL RASL10B PLEKHG4 AKAP6 ANOS1 FEZ1 STAC KIT RHOBTB1 SLC7A14
INKA2 CASTOR2 SLC38A2 PYGO1 GSTA4 PLA2G12A AGAP1 ARL3 PIDD1 SLC4A3 TMEM178B FAT3 RGS5 CSDC2 ITGAE TMEM168 SUGCT KRTAP1-5 CEND1 XRCC4 ARB2A IGIP SNRPD3 HSPA4L LMOD1
PCDHGA7 FITM2 ARMCX4 GALNT14 REEP2 SYTL5 GPATCH11 KCTD7 TNS2 GET1 TMEM8B CEP78 NAP1L3 JCAD NREP NMT2 HSD17B14 ARNT2 SYNC RAB40B CCN3 FNDC4 APBA1 HSPB3 ARL4C
